Organism: Homo sapiens
Source: Harmonizome dataset DeepCoverMOA Drug Mechanisms of Action
Set type: drug perturbation
Association: gene-small molecule associations by differential expression of gene following small molecule perturbation
Measurement: protein expression by mass spectrometry

High expression (100):
- TRIB3 (tribbles pseudokinase 3)
- NRP1 (neuropilin 1)
- DHRS2 (dehydrogenase/reductase 2)
- NIBAN1 (niban apoptosis regulator 1)
- IFRD1 (interferon related developmental regulator 1)
- UPP1 (uridine phosphorylase 1)
- SLFN5 (schlafen family member 5)
- PCK2 (phosphoenolpyruvate carboxykinase 2, mitochondrial)
- SLC7A11 (solute carrier family 7 member 11)
- RBCK1 (RANBP2-type and C3HC4-type zinc finger containing 1)
- SERPINE1 (serpin family E member 1)
- HMGB2 (high mobility group box 2)
- GTPBP2 (GTP binding protein 2)
- H1-4 (H1.4 linker histone, cluster member)
- TSPAN3 (tetraspanin 3)
- VGF (VGF nerve growth factor inducible)
- TMBIM6 (transmembrane BAX inhibitor motif containing 6)
- ULBP1 (UL16 binding protein 1)
- GDF15 (growth differentiation factor 15)
- SLC6A9 (solute carrier family 6 member 9)
- MAP1B (microtubule associated protein 1B)
- SLC1A4 (solute carrier family 1 member 4)
- STC2 (stanniocalcin 2)
- SESN2 (sestrin 2)
- JDP2 (Jun dimerization protein 2)
- LAMC2 (laminin subunit gamma 2)
- PLAU (plasminogen activator, urokinase)
- ARHGEF2 (Rho/Rac guanine nucleotide exchange factor 2)
- ROBO3 (roundabout guidance receptor 3)
- COL13A1 (collagen type XIII alpha 1 chain)
- ABCC3 (ATP binding cassette subfamily C member 3)
- UCK1 (uridine-cytidine kinase 1)
- R3HDM4 (R3H domain containing 4)
- PRR3 (proline rich 3)
- IGFBP6 (insulin like growth factor binding protein 6)
- RIOK3 (RIO kinase 3)
- NRIP1 (nuclear receptor interacting protein 1)
- GK5 (glycerol kinase 5)
- TNFRSF6B (TNF receptor superfamily member 6b)
- PSAT1 (phosphoserine aminotransferase 1)
- PYGM (glycogen phosphorylase, muscle associated)
- PLIN2 (perilipin 2)
- PDCD4 (programmed cell death 4)
- MAP3K1 (mitogen-activated protein kinase kinase kinase 1)
- SLC7A1 (solute carrier family 7 member 1)
- SH3KBP1 (SH3 domain containing kinase binding protein 1)
- KIAA1191 (KIAA1191)
- LRATD2 (LRAT domain containing 2)
- PYGB (glycogen phosphorylase B)
- MYL12B (myosin light chain 12B)
- CEBPB (CCAAT enhancer binding protein beta)
- KMT5A (lysine methyltransferase 5A)
- GPT2 (glutamic--pyruvic transaminase 2)
- CALB2 (calbindin 2)
- ZNF354B (zinc finger protein 354B)
- PSPH (phosphoserine phosphatase)
- ATE1 (arginyltransferase 1)
- WHR1 (winged helix repair factor 1)
- CDV3 (CDV3 homolog)
- GPRC5A (G protein-coupled receptor class C group 5 member A)
- ISL2 (ISL LIM homeobox 2)
- S100A14 (S100 calcium binding protein A14)
- SYNE3 (spectrin repeat containing nuclear envelope family member 3)
- FLYWCH1 (FLYWCH-type zinc finger 1)
- MEGF8 (multiple EGF like domains 8)
- SSB (small RNA binding exonuclease protection factor La)
- MKNK2 (MAPK interacting serine/threonine kinase 2)
- TRIM7 (tripartite motif containing 7)
- H1-5 (H1.5 linker histone, cluster member)
- ESRP1 (epithelial splicing regulatory protein 1)
- AARS1 (alanyl-tRNA synthetase 1)
- RPL15 (ribosomal protein L15)
- SGPL1 (sphingosine-1-phosphate lyase 1)
- KCNN4 (potassium calcium-activated channel subfamily N member 4)
- KDM4A (lysine demethylase 4A)
- SLC7A5 (solute carrier family 7 member 5)
- TCEA1 (transcription elongation factor A1)
- PCDH1 (protocadherin 1)
- DUSP4 (dual specificity phosphatase 4)
- TRIM16 (tripartite motif containing 16)
- PLAUR (plasminogen activator, urokinase receptor)
- NT5E (5'-nucleotidase ecto)
- IBTK (inhibitor of Bruton tyrosine kinase)
- CCN2 (cellular communication network factor 2)
- LAMA5 (laminin subunit alpha 5)
- TAPT1 (transmembrane anterior posterior transformation 1)
- TCEA3 (transcription elongation factor A3)
- PLEC (plectin)
- CLGN (calmegin)
- LAMB3 (laminin subunit beta 3)
- SLC3A2 (solute carrier family 3 member 2)
- ERLIN2 (ER lipid raft associated 2)
- BTF3L4 (basic transcription factor 3 like 4)
- ZFP62 (ZFP62 zinc finger protein)
- FLNB (filamin B)
- CD22 (CD22 molecule)
- H2BC20P (H2B clustered histone 20, pseudogene)
- PHGDH (phosphoglycerate dehydrogenase)
- CTHRC1 (collagen triple helix repeat containing 1)
- ASNS (asparagine synthetase (glutamine-hydrolyzing))

Low expression (99):
MCOLN2, CDKN1C, HIF1A, METTL6, EPHX4, ZRANB1, HMGCR, HAPLN3, CNTLN, ENC1, DEPDC7, RNF115, HSD11B2, MIGA2, ENO1, RASSF7, HOXA7, HMGCS1, BDNF, TMC6, UNC80, TMEM231, TRIB1, DENND3, USP53,
KITLG, ITGB1BP1, PRAME, SEC14L1, PCLO, PCSK5, ANKRD22, CCAR2, GALNT11, CEP55, PRELID1, WSB1, ANKRD10, SCD, UQCRH, CALU, METTL26, SQLE, SCARA3, OTC, FKBP7, FAR1, TP73, NES, TSR2,
AXIN2, CCDC85C, TC2N, SAXO6, BTG3, GMNN, KLHL21, FDFT1, TYRO3, SREBF2, CDC6, TOB1, DUSP14, MTMR4, CDK14, MAGEA12, REEP1, EGFL7, RMND5B, MEX3A, CD320, SYTL3, PAIP2, CRABP2, TGFBR3,
AMMECR1L, PLK1, ZNRF1, METRN, PTPN14, ASPM, CLASP1, ZNF483, RAP1B, UBE2S, TTN, LANCL3, ERICH5, PCLAF, RAD54B, TCTN3, ALK, NPHP1, ST3GAL6, RFWD3, PRKX, GNB5, SKA3, CENPM

Gene list: Erlotinib
Link: https://pubchem.ncbi.nlm.nih.gov/compound/176870
